LJP006 HCC515 24H-A443654-3.33
Homo sapiens, Enrichr library LINCS L1000 Chem Pert

Set type: genes differentially expressed after treatment with a drug or compound
Resource: https://clue.io/

Up-regulated or higher (211):
FUT4, SYT11, JAM2, CAMLG, CRISP3, IFI27, ECM2, MXI1, SERPINI1, SQLE, KDM5B, IGF2BP2, PI3, ZNF274, PLEK, FBN2, IGKV1-5, THBD, CTSB, SPOCK1, CST7, MCTP1, USP36, CXCL10, TRD,
JAG1, SELENOP, CRABP1, SERPINF1, AP3S1, ANK2, CST1, RGS5, HMOX1, SEPTIN4, LGALS3, RSL1D1, ADIRF, CTSW, TAF1D, CRYAB, TSPAN7, H2BC9, PHLPP1, PNMA1, CCR1, BEX1, XYLT1, TRMT1, PCBP2,
SAMD4A, NOTCH3, UBE2C, CLU, SRRM2, OASL, NEU1, TRA2A, EVI2B, SEMA6A, TUBB2B, H2AC6, SEC24A, NPIPB3, TRBC1, FRS2, NISCH, SNHG32, OLFML2A, RPL31, FCER1G, ASPN, LAMP1, ITGA7, RAP1GAP2,
E2F3, XIST, SCG5, FCGR1BP, LDLR, CXCL14, RLF, IGBP1, SPARCL1, ELANE, CST3, SDC2, DSP, ARMCX1, SPRR1B, FRZB, RSBN1, GAS7, AGT, PROS1, RNASE2, IGKV4-1, RBM15, MIR22HG, GNL3L,
VDAC1, LOC339290, EREG, H3C10, AIF1, SNAI2, PEG3, VEGFA, MFAP5, SPRR1A, IGKC, IFIT2, GCLC, RAP2A, MAFB, IRF9, H2BC21, IGFBP7, ZBTB43, RPL28, EIF2AK3, CXCL9, PABPC4, NR1D2, CCNB1IP1,
AZU1, SAT1, ATXN1, FGL2, CCL5, SLC39A6, H4C8, PRTN3, CHMP1B, BMP2, BCL6, CHERP, ZNF430, SFRP4, GAS2, RABAC1, H2BC5, LST1, KRT6A, SPRY2, DNTTIP2, EPB41L3, EGR1, NFE2L2, CXCL13,
ZNF91, SMAD7, THBS4, CUTA, RNASE3, GPX3, PLVAP, INSM1, MTSS1, ZNF222, CALCA, ZNF264, IFI6, ZNF136, TUBB2A, ENPP2, ADCY9, ELMO1, TENT5A, ASCL1, RRAGD, FOSL1, PTHLH, CCL4, F13A1,
TPP1, H1-2, PCP4, AIM2, RNMT, NKG7, CSTA, ANGPTL2, MT1X, SFN, UTP14A, MAPK6, SERPINB2, ZNF432, GLUL, H2BC7, NAV2, CYBB, GNLY, JMJD1C, TRIM36, SMARCA4, HHEX, CCND2, SLC30A1,
PER2, PYCARD, RCBTB2, TRIO, FOLR1, LAMP2, RBM3, MINDY1, IL1RN, FEM1C, HBEGF

Down-regulated or lower (111):
ADGRG6, AEBP1, AK1, AKAP7, ALCAM, ALDH1A1, AMIGO2, ATP1B1, AURKA, BLVRA, BNIP3, BUB1, C7, CACYBP, CASK, CAVIN1, CCL2, CCNA2, CCT7, CDC5L, CDC6, CDK1, CENPA, CENPU, CEP55,
CFAP298, CHEK2, COL3A1, CSE1L, CSRP1, CYB5R2, DAPK1, DCN, DDIT4, DLD, DLGAP5, DYNLT1, EIF5, ELAVL1, ELF3, FAM111A, FANCI, FGFR3, FH, FSTL1, GALE, GTF2A2, HDDC2, HMGN1, HOXC6,
HPF1, HPGD, IDH2, IGFBP4, IGSF3, JCHAIN, KRT18, KRT19, LAMB1, LBR, LEF1, LTF, LUM, MAGEA12, MAGEA3, MAGEA6, MAPKAPK2, ME2, MORC4, MSH2, MYH10, NEK2, NEK7, NIT2, NMI,
NNMT, NUP37, P3H2, PCNA, PDS5A, PDXK, POLE2, PSMG1, PSPH, RALB, RARRES1, RFC2, RGS2, RRM2, SEMA3C, SERPINA3, SERPINE2, SLC16A3, SLC25A4, SMAGP, SMC2, SOSTDC1, TBC1D4, TFAP2C, TFPI,
TFRC, TLE1, TM4SF1, TMPO, TOP2A, TPM1, TSPAN13, TYMS, VRK1, WNT5A, YKT6
